Expression In Cerebellum Of Spinocerebellar Ataxia 7 Mice GSE9914
Mus musculus, Enrichr library HDSigDB Mouse 2021

Study: GSE9914
Set type: gene signatures collected for Huntington's disease research
Resource: https://www.hdinhd.org/

Genes (18):
- Anxa2 (annexin A2)
- Aplnr (apelin receptor)
- B2m (beta-2 microglobulin)
- C2cd2l (C2 calcium-dependent domain containing 2-like)
- Cd93 (CD93 antigen)
- Col4a2 (collagen, type IV, alpha 2)
- Cxcl12 (C-X-C motif chemokine ligand 12)
- Emcn (endomucin)
- Icam2 (intercellular adhesion molecule 2)
- Ifitm2 (interferon induced transmembrane protein 2)
- Psmd6 (proteasome (prosome, macropain) 26S subunit, non-ATPase, 6)
- Ptprg (protein tyrosine phosphatase receptor type G)
- Rpl15 (ribosomal protein L15)
- Sox7 (SRY (sex determining region Y)-box 7)
- Srgn (serglycin)
- Tie1 (tyrosine kinase with immunoglobulin-like and EGF-like domains 1)
- Uhmk1 (U2AF homology motif (UHM) kinase 1)
- Vwf (Von Willebrand factor)
